Gene set: LJP006 HME1 3H-linifanib-10
Species: Homo sapiens
Database: Enrichr library LINCS L1000 Chem Pert
Set type: genes differentially expressed after treatment with a drug or compound
Resource: https://clue.io/

Up-regulated or higher (34):
NR2F2 LEPR WSB1 FXYD2 NUPR1 GPX3 PSIP1 CHRDL1 NPDC1 EPCAM TBC1D31 ASNS ITM2A C7 QPRT NPTX2 THYN1 IGFBP2 SERPING1 XPOT ANXA4 ADGRF5 SERPINE2 DAPK1 CANX
ADH1B SLC3A1 SLC37A4 SYT1 HLA-DQA1 TOM1L1 PAN2 PAM CPVL

Down-regulated or lower (144):
EGR3, RYBP, SDC4, TNPO1, IER2, NFKB1, EIF5, ADM, BTG2, ISG20, HES1, NINJ1, TGIF1, EHD1, DUSP4, HMGA2, HOXA5, MYBPC1, NAMPT, LRRN3, MARCKS, NR4A3, IFI27, PTGS2, TNF,
UGDH, DDIT4, THBS1, CXCL3, IL1B, MED13, CX3CR1, FASTKD5, KBTBD2, SPRY2, KLF11, CDCA4, MYC, ACKR3, HILPDA, SOCS1, CALML3, MAFF, RNF19B, IL1RN, DUSP14, CDKN1B, NRIP1, CDK5R1, IER3,
BIRC2, CCL4, HMOX1, JMJD1C, PPIF, IL7R, PRDM2, CRIP1, TSC22D2, PIP, SLC16A3, SPHK1, BCL3, MX2, ZC3H12A, IER5, CEMIP2, SPP1, ETS2, LTF, GADD45B, SESN1, NTRK2, ETS1, SMAD7,
TNFAIP6, PHLDA1, JUN, CCNE2, KDM6B, SERPINA1, GPR183, COL5A1, SFRP1, TLR4, HSPA1A, GZMB, AREG, CTSZ, SCGB2A2, CCL20, JUNB, HBEGF, HBB, TNFAIP3, CSGALNACT1, SERPINB2, PFKFB3, RELB, KRT7,
PTX3, WEE1, NFKBIA, ARL4C, ADO, HIVEP1, IL6, SOX9, CEBPD, PDE4B, KRT5, ZFP36, DUSP6, KRT14, PDGFA, IRF1, ZFP36L2, SLC30A1, KLF4, TACSTD2, TGFBR3, IL1A, LDLR, MAP3K8, TUBB2A,
SFN, TNFAIP2, ICAM1, TIPARP, NR4A2, SERTAD2, FEZ1, EGR2, F3, PBX3, DUSP5, MCL1, CREB1, SGK1, FOSL1, EMP1, ABL1, ZMIZ1, CDC25A
